Set: LJP005 HCC515 24H-NVP-BEZ235-0.12
Species: Homo sapiens
Database: Enrichr library LINCS L1000 Chem Pert
Set type: genes differentially expressed after treatment with a drug or compound
Resource: https://clue.io/

Up-regulated or higher (79):
- HMOX1 (heme oxygenase 1)
- TSC22D3 (TSC22 domain family member 3)
- IDS (iduronate 2-sulfatase)
- CD44 (CD44 molecule (IN blood group))
- TP53I3 (tumor protein p53 inducible protein 3)
- MAOA (monoamine oxidase A)
- BEX4 (brain expressed X-linked 4)
- TFPI (tissue factor pathway inhibitor)
- AMDHD2 (amidohydrolase domain containing 2)
- FOXO3 (forkhead box O3)
- MAP1LC3B (microtubule associated protein 1 light chain 3 beta)
- ZSCAN18 (zinc finger and SCAN domain containing 18)
- ENTPD1 (ectonucleoside triphosphate diphosphohydrolase 1)
- HOPX (HOP homeobox)
- NEAT1 (nuclear paraspeckle assembly transcript 1)
- STX7 (syntaxin 7)
- ERGIC3 (ERGIC and golgi 3)
- CAMLG (calcium modulating ligand)
- FARP1 (FERM, ARH/RhoGEF and pleckstrin domain protein 1)
- CST1 (cystatin SN)
- GRN (granulin precursor)
- ARMCX1 (armadillo repeat containing X-linked 1)
- IFI6 (interferon alpha inducible protein 6)
- EIF3G (eukaryotic translation initiation factor 3 subunit G)
- CTSL (cathepsin L)
- SAT1 (spermidine/spermine N1-acetyltransferase 1)
- HBP1 (HMG-box transcription factor 1)
- SWAP70 (switching B cell complex subunit SWAP70)
- RGS10 (regulator of G protein signaling 10)
- GPX3 (glutathione peroxidase 3)
- EIF4B (eukaryotic translation initiation factor 4B)
- CD24 (CD24 molecule)
- DDIT3 (DNA damage inducible transcript 3)
- MAGED2 (MAGE family member D2)
- LTBP2 (latent transforming growth factor beta binding protein 2)
- NUPR1 (nuclear protein 1, transcriptional regulator)
- ALCAM (activated leukocyte cell adhesion molecule)
- NT5E (5'-nucleotidase ecto)
- RAB31 (RAB31, member RAS oncogene family)
- LTA4H (leukotriene A4 hydrolase)
- KLHL24 (kelch like family member 24)
- IGBP1 (immunoglobulin binding protein 1)
- N4BP2L1 (NEDD4 binding protein 2 like 1)
- CTSA (cathepsin A)
- SLC25A6 (solute carrier family 25 member 6)
- SORBS3 (sorbin and SH3 domain containing 3)
- CSNK2A2 (casein kinase 2 alpha 2)
- MXI1 (MAX interactor 1, dimerization protein)
- GAS6 (growth arrest specific 6)
- CCNG2 (cyclin G2)
- PIK3IP1 (phosphoinositide-3-kinase interacting protein 1)
- SNHG32 (small nucleolar RNA host gene 32)
- SLC7A11 (solute carrier family 7 member 11)
- KLF7 (KLF transcription factor 7)
- GNPDA1 (glucosamine-6-phosphate deaminase 1)
- LETMD1 (LETM1 domain containing 1)
- SQSTM1 (sequestosome 1)
- SNCA (synuclein alpha)
- SLC16A6 (solute carrier family 16 member 6)
- GPR137B (G protein-coupled receptor 137B)
- ZNF91 (zinc finger protein 91)
- GLUL (glutamate-ammonia ligase)
- YPEL5 (yippee like 5)
- ATP9A (ATPase phospholipid transporting 9A)
- NEU1 (neuraminidase 1)
- TXNIP (thioredoxin interacting protein)
- TPP1 (tripeptidyl peptidase 1)
- PNRC1 (proline rich nuclear receptor coactivator 1)
- KLF6 (KLF transcription factor 6)
- USP6NL (USP6 N-terminal like)
- SERPINA1 (serpin family A member 1)
- LAMB2 (laminin subunit beta 2)
- RAP1GAP (RAP1 GTPase activating protein)
- ASMTL (acetylserotonin O-methyltransferase like)
- FN1 (fibronectin 1)
- CLU (clusterin)
- NPC2 (NPC intracellular cholesterol transporter 2)
- SYNE3 (spectrin repeat containing nuclear envelope family member 3)
- PLCG2 (phospholipase C gamma 2)

Down-regulated or lower (80):
ACLY, AK4, ARL4C, ATP1B1, BOP1, CCDC86, CCL2, CCND2, CDC25A, CDC45, CDC6, CDC7, CTPS1, CXCL1, CXCL14, CYCS, DDIT4, DTL, EIF5A, FABP5, FANCI, FEN1, FXYD3, GBP1, GINS1,
HK2, HPRT1, HSPA1A, ICMT, IFRD2, IGFBP3, IGL, IL32, ITM2A, JCHAIN, KAZN, LMNB1, LSM5, LUM, MCM10, MCM3, MCM4, MCM6, MLLT11, MYLK, NAA15, NAV3, NPY1R, OAT, P4HA1,
PBK, PCNA, PDE4B, PLAC8, PLOD2, POLE2, PRKAR2B, PUS7, RCAN1, RFC5, RGS2, SLCO1B3, SRGN, SRSF7, SUV39H1, TBC1D4, TFDP1, TFRC, TIMELESS, TK1, TMEM158, TNC, TNFAIP6, TPI1, TUBG1,
TYMS, UNG, VRK1, WDR12, ZWINT
